BOLA2B
Homo sapiens, CM4AI KOLF21J CRISPRi Gene Perturbation Atlas, Harmonizome

Up-regulated genes (204):
ABCB11, ERICH6, KRTAP5-11, UGT3A2, PGA5, NOTCH2NLR, ANKRD20A1, GABPB2, OXSR1, GAGE10, FOXI2, KLHL10, CFAP206, S100A14, MMP2, DEFB131B, ZNF512, CD1C, KLF4, CDKN2A, PREP, CA1, LRRC36, ZFP92, MGAT2,
SLC17A9, PTPRH, PARP15, ADGRL4, UPK3B, TTC39A, MYO7B, ANKRD62, MVK, ELAVL4, KLK1, ACOX2, CD37, ALLC, ARMC12, CMKLR1, TMPRSS6, GJC2, LRRTM2, CXCR6, SGPP1, AIFM2, NT5C1B, ADAM21, ZNF534,
TLL1, ITGB3, THPO, ARHGAP1, MTRF1, FAM161A, CA6, LHFPL7, DCAF13, DNAJC22, TPPP3, CXCR4, HSPB9, FKBP4, ASAH2, ADRB2, CD80, RORC, UBA7, OR6C74, TAS2R9, CD69, XYLB, TBXA2R, UGT1A8,
MRPL49, UTP4, SULT1A2, GARIN5B, RANBP6, ALDH1L1, AMDHD1, TRIM50, IMP4, FAM181B, TCEA3, TPTE, FBXO40, ITPR3, CLEC14A, NKAPL, CSDC2, PRSS55, BMS1, RSPH4A, C5AR2, HTR6, NPRL3, PDE4A, HS3ST6,
SLC5A10, WT1, SLC25A45, UGCG, ASPA, GNB3, TDRD10, PRR23A, SLC22A6, CFB, BMP8B, CCDC25, FOLR1, VAMP5, PATE2, ZNF99, ZNF576, SNAI3, SCGB3A1, WDFY4, OSR2, LIMA1, CCDC195, GALR2, ABCA10,
GNG13, CSNK2A2IP, GNAT1, ZNF705D, SPDYE2B, CNGA4, KIAA1755, TRIM10, ADTRP, BAMBI, APOBEC3G, TAS2R50, OR2A5, CLCF1, LHX1, TFE3, CD177, RD3, SESN2, ISL2, KLK7, GNAT3, KLF2, HAPSTR2, ANKRD13D,
GPR78, FKBP2, PRG4, BTG4, PRR22, TINAG, PCDH8, AHNAK2, FOXN2, LRRC24, MEIOSIN, NPY1R, MRPL32, MDH2, DPH7, ELAVL3, POMZP3, CYP2D6, KCNE1, PPA1, FGF21, STRA8, SOAT2, CCDC81, PRPF4,
PLCD4, ATP8A1, OR51I2, MGST1, OLAH, ANGPTL8, PRICKLE4, CXorf58, FKBP11, PTGER4, CLCA4, SEPTIN3, DNAH5, TRIB3, LRRC72, SLC2A2, HJV, TAGLN3, KCNB2, SLC6A3, LIN7B, NCAM2, ACSS1, FOXD1, MAP2K5,
NLRP7, TNFRSF4, MARCHF10, DDTL
